resveratrol DB02709 mouse GSE11291 sample 3504
Mus musculus, Enrichr library Drug Perturbations from GEO

Study: GSE11291
Set type: genes differentially expressed after treatment with a drug or compound
Resource: http://www.ncbi.nlm.nih.gov/geo/

Up-regulated or higher (314):
Mrps18c, Art1, Tomm5, Rpl13, Cycs, Rpl10a, Gsdme, Mreg, Lrrc20, Rpl36al, Rpl36a, Micos10, Sh3bgr, Emc2, Ubald2, Mknk2, Sem1, Rsrp1, Mrln, Rps3a1, Cd24a, GM3601, Rpl27a, Shisa4, Rpl23, Atp6v1f,
Gabarap, Krtap6-3, Lamtor3, Prxl2b, Asb15, Rhoq, Iigp1, Eef1b2, Lyz1, Asb2, Rps5, Pfn2, Gm10269, Lamtor1, Swi5, Rpl15, Arglu1, Hadh, Chchd10, Rps19, Rpl7, Mrps33, Igkv6-23, Abra, Ywhab,
Plaat3, Nedd8, Cox6b1, Phpt1, Nr4a1, Nfix, Psenen, Ndufc1, Rps17, Dynlt3, Atp5mj, H19, Malsu1, Rpl26, Rps13, Cox6c, Hrc, Cox6a2, Rps26, LOC100044627, Rps20, Prkaca, Hcfc1r1, Gm10268, Lgals1,
Gm16409, H1f2, Romo1, Arrdc3, AY036118, Pomp, Rp9, Psma5, Cox17, Smim26, Rpl38, Tma7, Rps15a, Srp14, Chac1, Map1lc3b, Nme2, Ndufs6, Rpl14, Fabp4, Rpl6, B2m, Ccdc142, Psmb4, Nek9,
Snrpb, Psma6, Rpl37rt, Lamtor5, Rpl35, Atp5me, Gm11702, Ndufa3, Rplp1, Gsn, Myf6, Rpl18a, Pfdn1, Immp1l, Rpl9, Slirp, Atp5f1d, Otud1, Ly6c1, Sumo1, Myl6, Snrpd2, Uqcc2, Cox7a2, Morf4l1-ps1,
Pet100, Uqcr11, Park7, Taf9, Atp5f1e, Rbx1, Cops9, Ndufv2, Rps27rt, Sgk1, Rpl22l1, Ifitm3, Ndufa12, Timm13, Tcl1b3, Alkbh5, Psma3, Vapa, Ctbp1, Vdac3, Rps28, Serbp1, Ino80, Pdk4, C1qbp,
Tceal7, Ran, Ndufb2, Prr9, Gm12481, Rpl14-ps1, Rpl34, LOC100503055, Actn2, Cyb5a, Odc1, Tcap, Drap1, Ndufb8, Anapc13, Mt2, Apoe, H2bc13, Rgcc, Rpl27, Ndufb7, Rabac1, Ndufa2, Selenop, Rpl13a,
Dynlt1a, Rpl17-ps10, Spcs1, Fitm1, Grina, Rpl31-ps12, Prdx1, Rps24, Srp19, Rtraf, H2bc4, Ndufb3, Timm17a, Sec61g, Mief2, Rpl18, Nfu1, Eif5a, Tuba1a, Nsfl1c, Tomm20, Rps14, Chmp4b, Chchd1, Gm12191,
Hnrnpk, Krtap8-1, Gm9790, Kansl2, Thoc7, Set, Ndufc2, Gm12508, Fkbp3, Nop10, Cox7a2l, Atp5mc2, Cox14, Mrps21, Rps11, Vgll2, Ppp2r1a, Trim63, 3000002C10Rik, Ca3, Pebp1, Prpf19, Gpx4, Tmsb4x, LOC630855,
Sln, Hint1, Myom2, Rpsa, Tmem126a, Idh3g, Ypel3, Ddit4, Ndufs7, LOC100503721, Eif3e, Adipoq, Psma2, Mtln, Gstp1, Rpl12, Ero1a, Serpinb6a, Rtn2, Rheb, Dek, Gm13430, Gm10709, Pin1, Snhg8,
Cstb, Anapc5, Retnla, Gapdh, Uqcrh, Rps15, Smdt1, Dvl1, Cox7a1, D8Ertd738e, Ndufb11, Tchh, Fxyd1, Hbb-b1, Ddit4l, Stmp1, Rps18, Rpl17-ps9, Rps27a, Mrpl51, Calr, Acot13, Ly6a, Neat1, Bex1,
Rps12, Gm6402, Tuba1b, Gm13363, Aamdc, Ndufab1, Cfd, Chrac1, Gpc1, Ndufa5, Mrpl39, Rps8, Pam16, Rps2, Rpl21, Rps21, Rps7, Retreg1, Glul, Ndufa13, Pip4p2, Dnaja3, Rps29, Iscu, Snrpe,
Oaz1, Atp6v1g1, Ndufb6, Taf9-ps, Cox4i1, Pdcd5, Dnajb9, Vti1b, Psmb3, Gm10221, Mcts1, Gm5805, Hba-a2

Down-regulated or lower (286):
1110002E22Rik, Abcc9, Acadl, Acadm, Acat1, Aco2, Acta1, Actb, Actc1, Actg1, Actn3, Actr3, Adipor1, Adss1, Aldoa, Amd1, Amfr, Amotl1, Ampd1, Ank, Ankrd2, Arl6ip5, Atp1a2, Atp1b1, Atp2a1,
Atp5f1a, Atp5f1b, Atp5mc1, Atp5mk, Atp5po, Bccip, Bhlhe40, Bin1, Bod1, Bsg, Cab39, Calm1, Cap2, Capza2, Casq1, Ccng1, Cct6a, Ckm, Ckmt2, Cmya5, Coq9, Cox5b, Cox8b, Coxfa4, Cpt1b,
Cs, Csde1, Cst3, Cul3, Des, Ech1, Echs1, Eci1, Eef1a1, Eef1a2, Eef1g, Egln1, Eif2s3x, Eif3j1, Eif4a2, Eno3, Epas1, Etfa, Etfdh, Fabp3, Fasn, Fau, Fbp2, Fh1, Fth1,
Fyco1, Gbe1, Ghitm, Ginm1, Glud1, Gm16374, GM19558, Gm2710, Gm3150, Gm4076, Gnas, Gng5, Golga7, Got1, Got2, Gpi1, Gyg1, H3f3a, H3f5, Hadhb, Hhatl, Hibadh, Hipk3, Hjv, Hk2,
Hnrnph1, Hsp90ab1, Hspa8, Hspb1, Hspb6, Hspd1, Idh2, Idh3a, Igfbp5, Immt, Iqschfp, Irs1, Itm2a, Itm2b, Jak1, Jph1, Jsrp1, Kpna3, Ky, Lamp1, Laptm4a, Ldb3, Ldha, Ldhb, Limch1,
Lmcd1, Lmod3, Lpin1, Mb, Mbnl1, Mef2c, Mgst3, Mid1ip1, Mpc1, Mybpc1, Mybpc2, Myh2, Myh4, Myh7, Myl1, Myl3, Mylk2, Mylpf, Myo18a, Myom1, Myot, Myoz1, Myoz2, Mypn, Ndufa10,
Ndufa8, Ndufa9, Ndufb5, Ndufs1, Ndufs2, Ndufs3, Ndufv1, Neb, Nedd4, Nexn, Nnt, Nudt4, Oat, Ogdh, Osbp, Pabpc1, Pabpc4, Pcbp2, Pdha1, Pdhb, Pdhx, Pdlim3, Pfkfb3, Pfkm, Pfn1,
Pgam2, Pgk1, Pgm2, Phkb, Phyh, Pkia, Pkm, Plpp3, Pno1, Polr2m, Popdc3, Ppp1r3c, Ppp2r3a, Prdx3, Prnp, Psmb2, Psmc4, Psmc5, Psmd2, Psme4, Ptp4a2, Ptp4a3, Pvalb, Pygm, R3hdm2,
Rab2a, Rac1, Rack1, Rgs5, Rnaset2a, Rpl23a, Rpl28, Rpl39-ps1, Rpl3l, Rpl4, Rplp0, Rplp2, Rps18-ps6, Ryr1, Samm50, Sar1b, Scd1, Scd2, Scn4b, Sdha, Sdhb, Selenow, Serinc1, Sgcd, Sh3glb1,
Slc25a3, Smpx, Smtnl1, Sparc, Sparcl1, Spop, Srebf1, Srl, Srp54a, Srsf5, Strn3, Sucla2, Suclg1, Sumo2, Svil, Synpo2, Tacc2, Tbx15, Tcea3, Me1, Tcp1, Timm23, Tkt, Tmbim6, Tmed2,
Tmem182, Tmem230, Tmem38b, Tmem64, Tmem65, Tmem70, Tmod1, Tnnc2, Tnni2, Tnnt1, Tnnt3, Tpi1, Tpm2, Tprg1l, Tpt1, Trim35, Ttn, Txlnb, Txnip, Ubac1, Ube2d1, Ube2d3, Ubl3, Ubr5, Uqcrc1,
Uqcrc2, Uqcrfs1, Uso1, Usp47, Vdac2, Wwp1, Ybx1, Ybx3, Yipf7, Ywhaz, Zfand6
